# CRCGN017_MCF10A.TP53.M_24H:D23

Organism: Homo sapiens
Source: Harmonizome dataset Carcinogenome Chemical Perturbation Carcinogenicity Signatures
Set type: small molecule perturbation
Association: gene-small molecule perturbation associations by differential expression of gene following small molecule perturbation
Measurement: gene expression by L1000 assay

3,3'-dimethoxybenzidine.2hcl 32.09 um perturbation at 24 h in MCF10A.TP53.M (Carcinogenome)

Increased expression (14):
DYRK3, E2F2, BACE2, STK10, DENND2D, TSEN2, CLNS1A, AAMDC, WDR37, COQ8A, ACAA1, PKN1, STXBP1, CXCL2

Decreased expression (13):
- BASP1 (brain abundant membrane attached signal protein 1)
- MSMO1 (methylsterol monooxygenase 1)
- HMGCS1 (3-hydroxy-3-methylglutaryl-CoA synthase 1)
- KRT14 (keratin 14)
- HMG20B (high mobility group 20B)
- GRN (granulin precursor)
- TRAPPC3 (trafficking protein particle complex subunit 3)
- PPIC (peptidylprolyl isomerase C)
- G3BP1 (G3BP stress granule assembly factor 1)
- KDM3A (lysine demethylase 3A)
- TYROBP (transmembrane immune signaling adaptor TYROBP)
- PPP2R5E (protein phosphatase 2 regulatory subunit B'epsilon)
- MRPS16 (mitochondrial ribosomal protein S16)
